Gene list: Atorvastatin-300 mg/kg in Corn Oil-Rat-Liver-5d
Species: Rattus norvegicus
Database: Enrichr library DrugMatrix
Set type: genes differentially expressed in rat or human cells and tissues after a compound
Resource: https://ntp.niehs.nih.gov/drugmatrix/

Up-regulated or higher (276):
Aacs, Abcb11, Acaa2, Acly, Acsl3, Acsm2, Acss2, Adamtsl4, Adra1b, Afg3l2, Auh, Akr1d1, Amfr, Anpep, Apoa1, Araf, Arf4, Asgr2, Asic3, Atp5f1c, Atp5mc1, Atp5mf, Atp5pb, Atp5po, Atp6ap2,
Atp6v1f, Bex3, Brk1, Bsg, C1h11orf58, Capn15, Cavin3, Ccdc28a, Ccng1, Cdh1, Cfi, Cidea, Cltc, Clu, Col4a1, Commd6, Comp, Comt, Copz1, Cox5a, Cox7a2l, Cpn1, Cpt1a, Cstb, Ctsd,
Ctsf, Ctsl, Cxadr, Cyb5b, Cyp2c6, Cyp2e1, Cyp3a18, Cyp3a23-3a1, Cyp51, Ddx24, Dhdds, Dnajc3, Dohh, Dpp4, Dsp, Dynll2, Ebp, Ebpl, Echdc1, Eef1b2, Egln1, Eif2ak4, Eif2s1, Eif2s2, Eif3g,
Eif4a1, Elovl6, Epcam, Exosc4, Fabp1, Fabp2, Fabp7, Fads1, Fads2, Fahd2a, Fasn, Fbxw5, Fdft1, Fkbp11, Gadd45a, Gdi2, Ghdc, Glyatl2, Gng13, Gpnmb, Guca1a, Hacl1, Hmga2, Hmgcr, Hmgcs1,
Hmgn3, Hnrnpk, Hp, Hprt1, Hsd17b10, Hsd17b7, Hspb3, Hspb8, Hspe1, Iah1, Ibsp, Idi1, Isyna1, Itih3, Jagn1, Jpt2, Katnbl1, Kcna2, Pnp, Kmt2b, Lactb2, Lage3, LOC679725, Lrpprc, Lsr,
Lss, Manba, Manf, Mat1a, Mbl1, Me1, Mgmt, Mgst1, Mobp, Mpnd, Mrnip, Mrpl17, Mrpl41, Mrpl43, Mrps27, Mrps5, Msmo1, Mtus1, Mvd, Mvk, Myd88, Myh9, Ncl-ps1, Ndufa5, Nfe2,
Ninj1, Nme2, Nme3, Npc2, Npm1, Nptxr, Nr0b2, Nsa2, Nsdhl, Nsun2, Nudt4, Nudt7, Odc1, Olig1, Orm1, Pabir1, Pacc1, Pawr, Pebp1, Pemt, Perp, Pgap6, Pgp, Pip4p1, Plbd2,
Plin3, Plpp2, Pmvk, Pnpla2, Pold4, Ppcs, Ppm1f, Ppp2ca, Psma4, Psma5, Psma6, Psmb3, Psmb4, Psmb9, Psmc4, Psmd13, Psme1, Pxmp4, Rab11a, Rab5if, Rai14, Ran, Rbis, Rbm8a, Rdh11,
Retsat, RGD1565157, Rnaset2, Rnf139, Rpl10, Rpl10a, Rpl23, Rpl29, Rpl39, Rpl6, Rps10, Rps15, Rps17, Rps19, Rps20, Rps3a, Rps5, Rps6, Rps7-ps20, Rps8, Rpsa, Rras, Rrp7a, Rtcb, S100a16,
Sar1b, Sc5d, Scarb1, Sec11a, Serf2, Serpina3n, Serpini2, Shmt2, Sigmar1, Slc3a2, Slc40a1, Smad5, Smpd1, Snrpb, Sod1, Spon2, Spp2, Sqle, Stac3, Stap2, Sult1e1, Sult2a1, Tacr1, Tagln2, Taldo1,
Tarbp2, Tecpr1, Tfg, Timm10, Timm17a, Timm8a1, Tmem147, Tmem14c, Tmem254, Tmem97, Tprg1l, Trappc6a, Trir, Trnt1, Ugt2b15, Upb1, Uqcrh, Use1, Usp18, Usp5, Vdac3, Vkorc1, Vps25, Vps33b, Vps51,
Wdr12

Down-regulated or lower (324):
Abat, Abcc6, Abhd14b, Acaa1b, Acadm, Acadvl, Acat1, Acox1, Acox2, Acp2, Acsl1, Acsl4, Acy1, Adh1c, Adhfe1, Adi1, Adipor2, Adora3, Adss2, Adtrp, Ahcy, Akr1c14, Akr7a3, Alas2, Alb,
Alcam, Aldh3a2, Aldh6a1, Amacr, Ammecr1l, Anxa1, Aox1, Apcs, Apoa2, Apoa5, Apoc1, Apoe, Arap1, As3mt, Aspg, Tat, Atp5f1a, Atp5mc3, Avpr1a, Azgp1, Baat, Babam2, Bcas2, Bckdhb, Bkgd,
Bzw1, C13h1orf115, C3, C4bpa, C5l1, C9, Ca3, Canx, Carhsp1, Cbs, Ccl6, Cd14, Cd302, Cd74, Cdc50a, Cdip1, Cdo1, Cdv3l1, Cebpa, Cela1, Chmp5, Cideb, Cisd1, Clp1, Clpx,
Cmbl, Cops9, Cp, Cpa1, Cpq, Creg1, Crem, Crot, Csad, Cth, Ctsc, Ctsh, Cul3, Cxcl12, Cxxc5, Cyp1a2, Cyp2a2, Cyp2c11, Cyp2c22, Cyp2f4, Cyp7a1, Dcxr, Ddc, Depp1, Dgat2,
Dhtkd1, Diaph1, Dio1, Dnase1l3, Dpys, Echdc2, Echs1, Eci3, Egfr, Ehhadh, Ei24, Eif5, Enpp1, Enpp3, Esd, Etfb, F10, Fah, Fbp1, Fcna, Fetub, Fgb, Fmo1, Ftcd, G0s2,
G6pc1, Gamt, Gbe1, Gc, Gck, Gckr, Gclc, Gjb1, Gk, Glod5, Gls2, Glul, Gnmt, Grhpr, Gsta2, Gstm1, Gsta3, Gstt3, Gys2, Haao, Hacd2, Hadh, Hal, Hao2, Herpud1, Hexa,
Hibadh, Hnrnpm, Hrg, Hsd17b6, HSD3B, Hspa5, Hspa8, Ier2, Insig2, Isca2, Itih4, Ivd, Jtb, Kctd6, Khk, Kynu, Lcat, Ldha, Ldhal1, LOC100125365, LOC120101643, LOC302085, LOC685548, Lrp1, Lypla1,
Lyve1, Mag, Maob, Map2k5, Mgat4b, Mlycd, Mpc1, Mrpl15, Mrps16, Mrps33, Mtarc1, Mtarc2, Mtch2, Mxd4, Napa, Naxd, Ndufaf8, Ndufb11, Ndufb5, Nfe2l2, Nipsnap1, Nisch, Nit2, Nlgn2, Nnt,
Notch2, Nqo1, Nr1h3, Nr1h4, Nrep, Nt5e, Nupr1, Otc, P4hb, Pah, Papss2, Pbld1, Pck1, Pdia3, Pdia4, Pecr, Pgk1, Phb2, Pigr, Pkdcc, Pklr, Plg, Plpp3, Pmpca, Polg2,
Pon1, Pon2, Ppa1, Ppp1r3c, Prdx1, Prg2, Prodh1, Prodh2, Prph, Psmd2, Psmg1, Pxmp2, Pyroxd2, Rarres2, Rbp1, Rbpms2, RGD1309362, RGD1564906, RGD1565889, Rida, Rmnd5a, Rnase4, Rnf10, Rnls, Rpl12,
Rps11, RT1-Da, S100a9, Sccpdh, Sdc2, Sdf2l1, Sdhb, Sds, Selenof, Selenop, Serp1, Serpina11, Serpina3c, Serpina3m, Serpind1, Serping1, Sert1, Slc10a1, Slc25a20, Slc25a25, Slc27a2, Slc37a4, Slc38a2, Slc38a3, Slc39a8,
Slc46a1, Slco1a1, Slco2b1, Snw1, Snx3, Spcs3, Srd5a1, Srsf11, Srsf5, St3gal6, Suclg1, SULT1C1, Sumo3, Swi5, Tars1, Tcp1, Tent2, Tle5, Tm4sf4, Tmbim6, Tmcc2, Tmed10, Tmed7, Tmem176a, Tmem205,
Tmem256, Tmub1, Tram1, Tsc22d1, Tsku, Tst, Tubb4b, Txn1, Txnip, Tyrobp, Ubl4a, Ubqln1, Ugdh, Ugp2, Uqcrc2, Urah, Urod, Vtn, Wbp1l, Wfdc2, Xpo7, Zfand6, Znrf1
